# ADPGK

Organism: Homo sapiens
Source: CM4AI KOLF21J CRISPRi Gene Perturbation Atlas, Harmonizome

Up-regulated genes (226):
C17orf78, LAPTM5, PSME4, GPR183, SERPINA11, LAIR1, SPDEF, WT1, GSTA1, LRRC71, TMEM236, DNAAF8, STRIT1, GJA10, CCPG1, ATP6V0D2, CARD18, ABCD2, ATF3, ZSWIM8, RRH, PRR29, NLRP2, SLC22A14, CACNG2,
RNF207, BCL2A1, DNALI1, ATP1A1, SLC51B, QNG1, TAS2R46, CCDC3, BARHL2, TNMD, ALPK1, SEL1L2, HNF4A, CSNK2A3, CD3E, MVB12B, MUC20, TAS2R41, KCNA3, SCO1, TNFRSF17, NCR3, RB1, CTSS, AUNIP,
TEX14, LOC112694756, EXTL1, H4C11, SMIM22, NMT2, IL5, ZFAND1, COL19A1, ALPG, IL18R1, DUOXA1, OR10A3, SRL, RHOB, MKRN2, KCNS2, PSKH2, THOC3, ARL14EPL, CDK20, G6PC1, IRAK3, LILRA4, LST1,
SLITRK3, PLEKHG7, KRTAP4-1, PSMD1, CSAG2, ZNF471, SCD5, FNDC9, TPH1, ZMYND12, TMEM100, BPGM, GLUD2, STARD9, C9orf85, ARL6IP6, ZNF503, SMLR1, RANBP2, LAMB4, ANXA3, RNASE11, EFCC1, OR10G4, SSTR3,
REC114, DOK7, TMEM61, AGBL4, MS4A15, ANKRD27, PTH1R, SP100, IL33, LYVE1, RBP4, DENND11, TRIM63, USP26, ZNF345, MS4A4A, PSD2, CTSE, MINDY4B, TBC1D3I, EFNA3, POF1B, RNF222, ANGEL1, SLC5A8,
PLCXD3, CD52, MTFR1L, OSGIN1, MEI1, FAM229A, ABCG4, GOLGA8T, RNASEH2A, DUSP26, SAMTOR, ADGRA1, ZNF366, CELA1, MFHAS1, FLI1, PLA2G4E, CFAP126, FOXN4, SIM1, PTPRH, DDX50, C1orf141, TSPAN1, NBPF10,
CLCNKA, BPI, FOXR1, REG4, NPIPA5, APOA2, COG1, ANKRD40CL, BIRC3, SLC26A4, PRM1, COPG1, MEIKIN, LRG1, CFAP54, HNF1A, AMDHD1, C10orf67, PCNT, TPPP3, BPIFB1, GRIN3B, CASTOR2, RAI14, CUTA,
SGCA, ATP13A4, EDNRA, CFAP45, APOLD1, KCNN4, MAPK9, C1QL2, CEBPE, GPRASP3, CRX, ZNF835, GDF6, ZNF467, CYP1A1, VBP1, NR0B1, AGTR1, CDKN2A, CLIP4, SPDYC, PRDM16, IL19, MGAT4A, ANXA9,
GALR2, BPNT2, PIH1D2, OVCH1, PCDHA1, ZNF541, LILRB3, TMC2, MYADML2, AICDA, SPX, IARS2, TAFA4, SLITRK1, CCNI2, SLC22A9, PROX2, PF4V1, ECE2, CD27, CRH, MT1H, AADACL3, H3C3, SRPRA,
GABRD
